Organism: Homo sapiens
Source: Enrichr library LINCS L1000 CRISPR KO Consensus Sigs
Set type: genes differentially expressed after knockdown, knockout, mutation or overexpression of the named gene
Resource: https://maayanlab.cloud/sigcom-lincs/#/Download

Up-regulated or higher (245):
ABCA8, ABLIM1, ADAMTS1, ADGRF5, AEBP1, AHNAK, AKAP12, ALDH1A1, ALDH1A2, AMDHD2, ANGPT2, AP1S2, AREG, ARHGEF3, ARL4A, ASRGL1, ASXL2, ATF3, ATXN1, BBOX1, BDH2, BEX4, BMI1, C1QA, C1QB,
CADPS2, CARHSP1, CASP10, CAV2, CCL8, CCN1, CCN2, CD14, CD163, CD1D, CD200, CD34, CD53, CD59, CD69, CD99, CDCA4, CEACAM6, CELF2, CERS2, CFI, CHODL, CHP1, CHST12, CHST15,
CILP, CLEC2B, CLIC5, CNN3, CPVL, CRABP2, CRK, CSGALNACT1, CXCL1, CYTIP, DALRD3, DAPK1, DCN, DEFB1, DIPK1A, DLC1, DNTT, DOCK4, DUSP1, DUSP5, ECM1, EFNA1, EGR2, EIF5, ELK3,
EMC2, EMCN, EMP1, ENC1, ERG, F13A1, F2R, FABP7, FCGR2A, FCGR2B, FGF13, FGL2, FILIP1L, FKBP11, FLT1, FN1, FNBP1, FRMD4B, GADD45A, GAS6, GATM, GIMAP4, GIMAP6, GOLT1B, GPR137B,
GPRC5B, GSTA4, GSTP1, GUCY1A1, GULP1, HMGCS1, HMOX1, HOMER3, HOPX, HOXC6, HPGD, HSD17B2, HSPA1A, HTATIP2, HTR2B, IARS2, ICAM2, IER5, IFITM2, IFNAR2, IL10RB, IL13RA2, IL1B, INAVA, IQGAP2,
IRF1, ITGA4, ITGAM, KHDRBS3, KLF10, KLF2, KLF4, KLF6, KLK10, KLK5, KLK8, LAIR1, LAMA2, LAMP3, LAPTM4B, LDB2, LPIN1, LY96, LYVE1, MACF1, MAFB, MAGEA3, MAGEA6, MALL, MAN1A1,
MCL1, MCOLN1, MCTP1, MDK, MEF2C, MERTK, MFAP5, MGP, MMRN1, MS4A4A, MSL1, MSMO1, MSR1, MTUS1, MYH10, MYO1B, MYO5A, NDN, NDUFAF3, NFKBIE, OGN, OPN3, OXA1L, PALLD, PAPSS2,
PCSK1N, PDE4B, PDGFRA, PDZK1IP1, PEG3, PELI1, PLAU, PLK2, PLSCR4, PLXNC1, PNMA1, PNMA2, PNRC1, POU2AF1, PRDX4, PRKCB, PRKCH, PROM1, PTGER2, PXDN, RAPGEF2, RAPGEF5, RBP1, REG1A, RGCC,
RGS1, RHOC, RHOD, RNASE1, RPS4Y1, RRAGD, S100A7, S100A9, SAMSN1, SELPLG, SERPINB2, SESN1, SETD5, SFRP1, SFRP4, SGCE, SLC1A1, SLC7A7, SOX4, SPINK2, SPON1, SPP1, SYNE1, TFEC, TFPI,
TM4SF1, TNFAIP3, TNFRSF17, TP53I3, TPST1, TSC22D2, TSPAN7, TSPYL5, UCHL1, UPP1, VCAN, VKORC1, VNN1, VPS37B, VSIG4, WT1, WWTR1, ZBTB38, ZKSCAN1, ZSCAN18

Down-regulated or lower (245):
F5, ADCY1, COL4A5, FOXA1, MT1X, S100P, PRSS21, WFDC1, NTS, TOB1, VIPR1, SNAP25, RTN2, GALNT3, TNC, TESC, CHGB, CRISPLD2, CD3D, PF4, APMAP, CKAP2, CEMIP, HERC6, TRIM29,
CCL19, RRBP1, TBC1D30, NLRP2, SV2B, AQP3, GCNT1, PANK2, NAT1, CD9, PDE8B, TMPO, SLC14A1, ATP2A3, LY6E, PVALB, ITGAE, ELOVL6, CELSR1, TMPRSS4, ROBO1, IFI6, IKZF1, MTCL1, FEN1,
KCNN4, CLC, NQO1, ZNF804A, DSP, GPC1, TCL1A, AUTS2, SELENBP1, SLC24A3, VSNL1, CA12, STAR, RNASE3, DHDDS, IDO1, BANK1, SLC17A6, CXCL13, SSX2IP, SPINT2, NKX3-1, SPOCK2, ARNT2, CAPG,
APBA2, CPS1, TXNIP, EEF1E1, LITAF, GNLY, F3, STEAP3, NVL, MIS18BP1, DDAH1, PPBP, PDE3B, MCCC2, ZNF395, EPB41L1, MUC5B, ACKR1, OSBPL8, PRG2, MS4A1, GNAS, ZBTB18, PPM1H, MPO,
SPIB, FHOD3, PLEKHB1, ALDH2, NNMT, SORD, DEGS1, FCER1A, PCNA, AHSP, PRB3, IL7R, PRB4, TFF3, PAX5, CTSH, TMEM158, CAMK2N1, LGALS3BP, CNPY3, OTULINL, CCP110, SCGB2A2, GOT2, PTGES,
MSMB, DEPTOR, ATAD2, GALNT7, SLC22A4, PCK2, VEGFA, PCP4, HS2ST1, GABRE, TFRC, KCNK3, NUP107, SMYD3, PLCB4, NOX1, COQ8A, CACNA1A, YTHDC2, MAP1B, GCA, HK2, SLCO3A1, PTP4A2, SLCO4A1,
RTN1, CFD, CALML4, PTGDS, TIMP3, PRDX2, KRT17, IFIT1, SLC6A8, GATA2, TCN1, PRPF4, OLFM4, SRD5A1, LOXL1, DMBT1, TXNDC9, RNASE2, CST7, SLC25A36, TFF1, NMU, LTF, ADI1, UCP2,
SPOCK1, SREK1, BPIFA1, FBLN1, FRS2, RELB, LSM5, NELL2, LMNB1, ID1, STATH, FBP1, MS4A3, RAB13, LYZ, DHFR, SERPINA1, CEACAM8, AIMP1, TMX4, MANSC1, COL6A3, RGS10, LY6G6D, AKR7A2,
SLC2A1, LRP8, CALB2, NEBL, DEFA4, KRT13, CDH1, MAOA, CD8A, EIF2S3, EIF4E, ARG2, EFR3A, SNCG, SCGB1A1, RAD51AP1, MLPH, TRAPPC13, DSCC1, COXFA4, SCNN1A, PYGB, MX2, NEFH, TMEM183A,
MAD2L1, MKNK2, GPRC5A, SH3YL1, PIK3R1, PMF1, VDAC1, TENT5A, CHIT1, GCLC, EOGT, PRR7, PAQR3, GPX2, CKB, SNX5, CCNB1, TGFBI, AZU1, LBH

Gene set: DBI
